CC-06-WH01_10uM
Homo sapiens, Harmonizome dataset NIBR DRUG-seq U2OS MoA Box Gene Expression Profiles

Dose=10uM (Novartis)

Set type: drug perturbation
Association: gene-drug perturbation associations by differential expression of gene following drug perturbation
Measurement: gene expression by RNA-seq

Decreased expression (2):
MAGEC1 MED14
